Gene list: Cimicifuga racemosa extract GSE6800 mcf7:468
Species: Homo sapiens
Database: Enrichr library MCF7 Perturbations from GEO
Study: GSE6800
Set type: genes differentially expressed in MCF7 cells after a perturbation
Resource: http://www.ncbi.nlm.nih.gov/geo/

Up-regulated or higher (372):
AACS, AARS1, ABCA12, ACAD11, ACP6, ACSL1, ACSL3, ACSS2, AFTPH, AGA, AGR2, AHR, AHRR, AKR1C2, AKR1C3, ALAS1, ALDH1L2, ALDH3B2, AMIGO2, AMMECR1L, ANKMY2, ANKRD46, APTR, ARFGAP3, ARHGAP12,
ARMCX1, ARMCX3, ARMCX5, ASCC1, ASF1A, ASNS, ASPH, ASS1, ATF4, ATOSA, ATP2B1, AZIN1, BCAT1, BET1, BEX2, BHLHE40, BIRC2, BMAL1, BNIP3L, BTBD3, C15orf61, C18orf32, C2CD4A, C2orf42, C9orf152,
CAMP, CBS, CBX4, CCNB1IP1, CCNG2, CCNYL1, CCPG1, CD55, CDK7, CDKN1B, CDYL, CEACAM6, CEBPB, CEBPG, CFAP36, CHAC1, CHMP5, CLCN3, CLGN, CLIC4, COG5, CPE, CSRNP2, CTAGE9, CTBS,
CYP1A1, CYP1B1, CYP51A1, DDIT3, DDIT4, DEPTOR, DHRS2, DLX1, DLX2, DMTF1, DMXL1, DNAJB9, DNAJC10, DPYSL2, DUSP12, DUSP4, EBAG9, ECH1, EDEM3, EGR1, EHF, EIF2D, EIF4EBP1, ELF5, EPB41L4A-AS1,
EPRS1, ERRFI1, ESRP1, ETFRF1, EXOC1, F7, FAM110C, FAM169A, FAM174A, FAR2P2, FDFT1, FMR1, FOLR1, FST, FTH1, FTL, GADD45A, GALNT7, GARS1, GCLM, GDF15, GFPT1, GLB1, GLRX, GNL3,
GOLGA4, GOLGA5, GOLGA6L5P, GOLT1B, GOT1, GPAT3, GPT2, GPX8, GTF2IRD1, GTPBP2, H2AC19, H2AC6, H2BC21, HEATR5A, HERPUD1, HIF1A, HMGCR, HMGCS1, HMOX1, HS6ST2, HSPA13, IARS1, ID1, IDH1, IER3,
IFNGR1, IFRD1, IFT20, IGF2R, INHBE, INSIG1, IRX3, ISG15, ISG20, ITGAV, JMY, KCNE4, KDM5B, KIF13B, KIFAP3, KLF5, KLHDC2, KLHL2, KMO, KRCC1, KRT10-AS1, LCN2, LHFPL2, LIMCH1, LINC00623,
LINC00963, LINC01003, LOC100286909, LOC100289098, LOC100505497, LONP1, LONRF2, LPIN1, LRIF1, LRP11, LRRC37B, LURAP1L, LXN, LYRM1, MALAT1, MAP1LC3B, MAPK6, MARS1, ME1, MEIS3P1, MFSD6, MID1IP1, MINPP1, MIR22HG, MKNK2,
MOAP1, MOCOS, MOSPD1, MSMO1, MTHFD2, MTIF2, MTRR, MXI1, NEAT1, NEU1, NFE2L1, NFIL3, NIBAN1, NME7, NRIP1, NTN4, NUPR1, OGT, OLMALINC, ORAI3, PABPC1L, PAXIP1-DT, PCDH8, PCK2, PDGFRL,
PHGDH, PIGP, PIK3R3, PIR, PJA2, PLCB1, PLEKHH2, PLPP3, PLPP5, PMAIP1, PNPLA8, PPM1E, PREPL, PRNP, PROSER1, PRR15, PSPH, PXDN, QPRT, RAB24, RAB39B, RAB6C, RAB9A, RAPH1, RASD1,
RB1CC1, RCN1, RDH14, RERG, RGPD5, RGS16, RHOBTB1, RHOQ, RND3, RNF13, RNF145, ROBO1, RPS6KA2, RPS6KC1, RSL24D1, RWDD2B, S100P, SACM1L, SARS1, SCD, SEC24A, SEC24B, SECISBP2, SEPHS2, SERINC1,
SERTAD2, SESN2, SFMBT2, SGMS1, SH3KBP1, SHMT2, SIDT1, SLC16A14, SLC1A4, SLC25A36, SLC2A10, SLC33A1, SLC38A2, SLC3A2, SLC67A1, SLC6A9, SLC7A11, SLC7A2, SLC7A5, SLITRK6, SMAP1, SNHG32, SNHG8, SNX30, SPTLC2,
SPTSSA, STARD4, STC2, SUCO, SYNE3, SYTL1, TANK, TAX1BP1, TIPARP, TMC4, TMEM106B, TMEM128, TMEM154, TMEM260, TMEM263, TMEM267, TMEM41B, TMEM45B, TMEM69, TNFRSF10B, TNFRSF21, TOGARAM1, TOM1L1, TOX3, TP53INP1,
TRAPPC6B, TRIB3, TRIP4, TSC22D3, TSEN15, TSPAN31, TSPYL2, TTC3, TTC7B, TTC8, TUBE1, TVP23B, TXNIP, UBA3, UBLCP1, UBQLN1, UBR1, UGCG, UNC50, UNC5B, USO1, UVRAG, VAV3, VEGFA, VEZF1,
VLDLR, VMP1, WARS1, WASHC2C, WASIR1, WDR45, WDR47, WDSUB1, WIPI1, WSB1, WSB2, XPOT, YIF1A, YIPF5, YPEL5, ZBTB41, ZC3H8, ZFAND1, ZFAND2A, ZNF281, ZNF91, ZSCAN16

Down-regulated or lower (228):
ACD, ADISSP, ALYREF, ANLN, ARHGDIA, ARPC4, ASF1B, ATAD2, AURKB, BCL2L12, BIRC5, BMP4, BRIP1, CBX5, CCNA2, CCNB1, CCNE2, CCNF, CDC20, CDC45, CDC6, CDCA3, CDCA4, CDCA5, CDCA8,
CDK1, CDK2, CDKN2C, CDT1, CENPB, CENPK, CENPM, CENPT, CENPU, CENPW, CEP55, CHRNA5, CKS2, CRIP2, CTNNAL1, CTSV, DCLRE1B, DCPH1, DCXR, DDIAS, DDX11, DEK, DHFR, DHX9, DSN1,
DTL, DYNC2I2, E2F2, E2F7, E2F8, EFEMP1, ERCC6L, ESPL1, EVL, FANCG, FANCI, FBXO5, FEN1, FIGNL1, FN3KRP, FNDC10, FOXM1, FOXRED2, GINS1, GINS3, GMNN, GRB14, GRHL3, H2AX, HAUS7,
HAUS8, HELLS, HJURP, HMMR, HSPA1B, HSPA2, INHBB, IRF2BP1, KIF11, KIF15, KIF20A, KIF22, LIG1, LMNB1, LMNB2, LOC100287628, LOC100506100, LOC100506847, LOC113230, LOC642846, LY6E, LYN, MAD2L1, MALRD1, MARCKSL1,
MCM10, MCM2, MCM3, MCM4, MCM5, MCM6, MCM7, MELK, MKI67, MND1, MSH2, MT1HL1, MT1X, MT2A, MYBL2, NCAPD3, NCAPG2, NCAPH, NDC1, NDC80, NECAB1, NEK2, NR2C2AP, NRM, NUBP2,
NUDT1, NUP85, NUSAP1, OIP5, ORAI1, ORC1, ORC6, PAXX, PCDHB5, PCLAF, PCOTH, PIMREG, PKMYT1, PLK1, POLA1, POLD1, POLE2, POLE3, PPDPF, PRC1, PREX1, PRPF4, PSRC1, RAB1B, RAB8A,
RAD51AP1, RAD54L, RANGAP1, RAVER1, RECQL4, RFC2, RFC3, RFC4, RFC5, RFWD3, RHOG, RMI2, RMND1, RNASEH2A, RNF26, RPA2, RRM1, RRM2, SAC3D1, SACK1D, SF3B4, SFN, SH3BP1, SHCBP1, SIVA1,
SKP2, SLBP, SLC10A3, SLC25A10, SLC27A3, SLC29A1, SLC61A1, SMC2, SNRNP25, SNRNP40, SNRPA1, SPAG5, SPC24, SPC25, SPIN4, SRSF2, STRA13, SUPT16H, SUV39H1, TACC3, TARP, TBC1D10B, TCF19, TEAD4, THEM6,
TK1, TMEM106C, TMEM54, TMEM64, TMPO-AS1, TPX2, TRIM28, TRIP13, TROAP, TTK, TUBB, TUBB3, TUBB4B, TUBB6, TUBG1, TYMS, UBE2C, UBE2T, UBR7, UHRF1, UPK2, UQCR10, VKORC1, VRK1, ZFP36L2,
ZNF367, ZWILCH, ZWINT
